Organism: Mus musculus (genes given as human orthologs)
Source: Harmonizome dataset RummaGEO Gene Perturbation Signatures
Set type: gene perturbation
Association: gene-gene perturbation associations by differential expression of genes across RNA-seq samples from NCBI GEO
Measurement: gene expression by RNA-seq

Increased expression (1298):
ANKRD28, ELOVL5, PKHD1, UQCRFS1, SIAE, ZAP70, RIDA, CARF, MSANTD1, PALD1, MLLT10, TEKT5, ARL13B, SLC45A2, GPRC5C, BCLAF3, STX4, AGMO, FANCB, NADK, TCHP, ITGA1, ADAMTS12, RIOK1, SNRPB2,
GZMA, MYO1B, PPP1R3C, BCL7C, SLC38A12, EEPD1, DNAI3, CAMKK2, ADGRG3, SNAI2, EXOC1, SYTL5, SYTL4, SLC25A27, TLNRD1, ZDHHC7, CLEC7A, NPAS2, SPPL2B, DIO3, ABCC6, DQX1, MTHFS, CXCL9, ATP8A2,
SETD3, FXYD1, SEPTIN6, SCO1, GALK2, ZSWIM6, RSRC2, THYN1, DNAJC6, STX7, SFT2D1, ALDH9A1, ZBED3, CLINT1, ZNF205, NEURL1B, RPA1, MLKL, FUBP3, ARHGEF19, MBL2, RDH10, ARHGAP23, FXN, SCLY,
CLEC12A, SPTBN1, MX1, APH1B, SGPP2, POFUT4, HSD17B2, SLC30A10, BCDIN3D, A3GALT2, BTBD8, SLC39A3, CANT1, VPS26C, PHACTR2, CRIP2, SLC34A2, VIPR1, ASPDH, DTX4, NCAPD3, BTLA, MOSPD3, INSIG2, NMI,
CNDP2, KCTD12, ASIC1, ETNPPL, GDF11, CRYZ, HYAL2, ZBTB45, TDG, SGK1, CD320, KDM2B, IL4R, STAT1, GALT, ANKRD44, HEXB, EZH2, PRIM2, ZNF354A, TOMM7, LIX1, SPTSSB, BMP10, CYP19A1,
NUDT16, CTNNBL1, ZNF316, BTBD1, ASAH1, CD1D, TSSK1B, SNX21, RNF145, BAHD1, PCYT2, SP4, RALA, LMOD3, SS18, CRY1, HK3, PAG1, KLC1, WASHC1, CDX4, STX2, ABHD2, PLPP6, HSD17B6,
FUCA2, MPC1, ASGR2, PIEZO2, NKD1, LPAR5, DCN, S1PR1, ACAP1, POLD1, ZNF704, B3GAT3, AFM, PAK1, LRIG2, FBXO5, GNPDA1, PACS2, JARID2, AGMAT, ZDHHC1, HSD3B7, CERKL, GTSE1, PEX16,
GALNT2, ZFP69, CLASP2, NUP107, RNF144A, SDC2, TTC21B, COQ8A, ECE1, EMP2, PTPA, RELCH, CHIC1, BTG1, PTPN6, SLC16A1, PIK3C2B, PCTP, MAT1A, DLL1, DAXX, TNFRSF10B, PHLDB3, CTH, PPP1R21,
GPRASP3, PLEK2, DDX3X, TMEM181, RCN2, ANKRD13A, RREB1, FRK, SH2D1A, RWDD3, ATP5IF1, CUX2, PTPRB, PHF20, ZNF496, SUN1, CD226, SMC3, IL18R1, TTF2, HACL2, CFAP70, UNKL, ACAD8, CLEC4G,
FIGN, NSMF, TBCEL, CLEC1B, SYBU, DPYS, PCED1B, LONP2, LRRCC1, SECISBP2L, NTRK3, STOML1, PRKCA, PRODH2, RBPMS2, GCKR, HPD, CRB3, PIP5K1C, FLVCR2, SEC16B, CUEDC2, GIMAP8, AQP1, GFOD1,
TTR, FBP1, PLEKHG5, PTPRJ, CADM3, CBR1, TGFBI, SGSM1, SEPTIN7, TMEM64, GCSH, HDDC2, PRELP, GNB2, CLIC3, MREG, ATP2B2, CYFIP2, FLT4, EVI5L, SLC43A3, NCMAP, RSPH4A, TMPRSS6, SLC39A5,
RCE1, LEO1, SLC1A4, MMD2, CDKN2C, RAB1B, GABBR2, CC2D1A, PDE9A, RASSF7, MYADM, RFX5, TMEM98, HAO2, REV3L, CLEC4F, CFP, FGD1, NDRG2, TSPAN14, DCAF6, SIK2, PM20D2, MAPRE1, LYPLA2,
GRID1, CCDC107, IRF2BP2, TICRR, KCTD2, ZNFX1, PROM2, GNG7, SMPD4, EIF2S3, DGCR2, HNRNPDL, METTL25B, CISD1, PCDHA6, KHDRBS3, USHBP1, SLC26A4, EMC10, SC5D, TFAM, CD84, HNRNPK, GJB1, ZBTB46,
TMBIM6, CCL27, DOCK8, CPQ, NYNRIN, MPG, RGN, SIDT1, COLEC11, DPP9, SGK3, AHCTF1, NMNAT1, FCER1G, GUCY1A2, ETV5, TCF24, SLC25A15, GRIN2B, NONO, DNASE1L3, AGO4, RAI2, DECR2, ODF2,
ARFGEF2, LYPD6, FLT3LG, HTRA4, FILIP1, AKAP7, SALL1, PRKAG2, RGS7BP, PCSK5, SEMA4G, NKAIN2, ABHD3, RNF149, APOE, GPRASP1, TRIOBP, JOSD2, CYP4X1, ARID1A, ITPKB, CORO7, ISM1, ITPRIPL1, SRGAP3,
MYO1E, CTDSPL, HACL1, GATD1, L3MBTL1, MEAK7, GPR183, PHETA1, SPI1, HYCC1, LIMK2, PPP1R42, PPP1R3B, SNAPC4, AMIGO2, HNRNPUL2, ITK, VRK1, STAB2, RASL11B, LST1, ACSS3, CD86, TMEM218, SART1,
KLHDC7B, TMEM47, TTC12, DLAT, RAB8B, SLC10A1, TENM3, NIPSNAP1, ABHD15, GPIHBP1, ETFA, CARNS1, KIAA0319, KLHL22, ID1, AMPD2, DSCAML1, XPO6, PSD4, TJP3, IMPA2, ZBTB22, CYP20A1, PPARD, BST2,
MAPK3, FN3KRP, TOR3A, PPP1CA, AMT, RPGR, NAALAD2, SEC14L2, ACADL, KDR, C8orf88, PCP4L1, OSCP1, COL5A1, SIGMAR1, TFDP2, NT5C3B, ACAD9, CNOT6, SFXN2, EVC, TIPE3, GTPBP6, PTGDS, SCO2,
BAHCC1, LMBR1, C10orf143, PRPS2, NT5E, TRIM21, PTPRA, PHKA2, TXN, TECPR1, KANK3, LGALS9, NDRG1, KIF18B, ARMCX5, ATG10, RHOBTB1, POP7, PLSCR2, ARHGEF9, ZMYND10, PLA1A, IFNGR1, SMAD6, RNF207,
TMEM106A, LAMB1, N4BP3, NBDY, ZEB2, SLC17A4, MAP3K9, CCL24, ZG16, GNGT1, ECHDC3, HID1, MITD1, ARAF, KCNAB2, JAKMIP1, NIT2, SYCE2, TCF3, MRPL40, TMEM86A, UBA7, CDKN1A, PLLP, MPZL1,
TMPRSS7, MYRF, PLEKHH3, TP53I11, TNNT1, PLVAP, BMP5, MALT1, EFNB1, TCIM, NQO1, EPS8, IYD, ITGA2B, PTP4A3, RNF25, SH3BP5, MSH2, GRAMD4, PAXX, NR1H2, PRPF3, PTPN18, CASP6, IFIH1,
LRRC27, CTSB, DPH6, MAN2B2, PLXNA1, KIFC2, PREX1, CCAR2, KRT23, CEP131, CDK5RAP1, FMO2, ITGA8, TMEM88, DLG5, ATP2A3, KLHL26, GTF2I, NT5M, SPTLC1, IDH2, PACSIN3, ABCC4, HNRNPA1, OSBPL5,
CADM1, GCK, CAPN10, TCF7L2, LRATD2, CDH4, GIPC1, CDH5, AIM2, CASP3, SHISA5, ACY1, UROC1, RMND5B, TSPAN12, SAP130, PSEN2, METTL14, SH2D4A, ZNF516, PEX10, METTL15, GASK1A, DENND1C, ACAA1,
DOCK2, CARHSP1, GLUD1, GMIP, PDE4C, CLASRP, CCN4, TCP11L1, CHMP4B, RFK, PRICKLE1, OGFOD3, HMGB2, RELN, ADD3, IFIT2, MCMDC2, CENPC, DAAM2, RANBP3, REXO1, PARP12, ODF2L, FBXO25, TINAGL1,
GYPC, ZWINT, FAM110B, LHX4, CS, S100A16, CNTLN, ATP7B, FCHO1, ZFP28, MBOAT7, CC2D2A, MGMT, XRCC3, DLG3, PRLR, FOLR2, CMTR1, PON1, BRF1, CCBE1, CRYZL1, MLLT6, MRS2, EIF2A,
HTATIP2, F13B, SIRT7, CAPRIN2, TEK, DCAF15, ALB, CSMD2, SART3, TBCC, SVOPL, MCU, ALDH8A1, TP53BP1, SMIM33, QPCT, NUP93, ST3GAL6, DUSP28, PPP1R8, ABL1, EVA1B, THRA, FRS3, ACAT1,
DAG1, LIG1, MKRN2, CYP17A1, WIPF1, PARP9, CEP68, BTRC, SH2D2A, LRP5, MYO7A, WDFY2, CREBZF, ROBO4, PHC2, DNTT, FBH1, GCFC2, NUDT1, DENND2A, CPNE9, SDS, EGLN2, SMIM19, PROM1,
TRIM63, GALNT10, EGLN3, NTAN1, THAP3, NPR3, NAA35, CD52, AGXT, MME, GLUL, CTSF, PIGP, ZNF787, CDC25A, LYST, SCN4A, MAMDC2, RBFOX2, RNPEPL1, PRKAB1, IPO9, NDE1, ADCK1, RNF213,
BCAS2, TXNDC16, ANKRD16, KIFAP3, MAOB, PAQR4, CEP250, SMC4, TM7SF2, ANGPTL8, UROS, SVBP, ASB4, SYAP1, AKR1D1, PODNL1, ARHGAP25, NKX1-2, VLDLR, SLC3A2, FPGS, HEMK2, LAMTOR1, IL11RA, KCNMB4,
GFER, SCML4, FADS2, CGN, FAAH, ZFP41, ANK2, PKP2, TRAPPC13, MICAL2, CKS2, AFP, SPTB, PRKAR1A, VSTM4, PAPSS2, RTN4RL1, SERPINA6, DUSP22, PCBD1, CLEC14A, FBXL12, MICU1, NUP85, ACOT12,
STEAP2, EFCAB7, CBX7, CR2, CREG1, CTDSP1, LHX2, NME3, SLC29A1, PTH1R, LGALSL, ELP4, STEAP1, COMMD5, MGST3, ZC2HC1A, CLUH, RAB40B, RDH16, ADPRM, PDZRN3, CD300LG, SDC1, GAS1, TRIM14,
RETREG1, TMEM53, CORO1C, RFX7, ADD1, ADAM17, PSAP, SESN3, SLC27A6, STK39, ITGA9, RNF152, ALKBH7, PDCD7, BCAP31, LNPK, NOTUM, RHOA, MOB3A, SLC25A22, RENBP, SLBP, AGL, PLA2G4C, CAMKK1,
ARHGAP17, P2RX2, MMP14, CIMAP1B, PPCDC, ICE1, RILP, GSTO1, CMBL, LPP, CMPK2, TYK2, SYT1, WRAP73, CCDC82, TNS1, SENP7, SLC39A8, TRAF3IP3, FAM241B, APOH, ARRDC4, DOCK10, FAM111A, NENF,
DPF3, ZFHX4, PEAR1, MFSD2A, CLPX, PAX5, ACVR1, PRELID2, L3MBTL3, PDCL3, PMF1, DRAM2, BTBD7, IZUMO4, SRSF11, DDX11, CAMK1D, SLC6A19, ARRB2, DAB1, LAT, PRP4K, ABCG5, PARP11, FCAMR,
DCBLD1, AFAP1L2, FADS1, UBXN1, SEPTIN4, MEX3B, CNTNAP4, AGT, ABI3BP, RTN4, RALGPS2, TRAFD1, ACCS, HIVEP3, ZNF606, SLC6A13, DCX, DNAAF4, INCA1, SUOX, FBXL5, POLR2M, BDH1, PRRT2, USP18,
BCAT2, RGS2, SDHD, RNF128, NRN1, SNAPC5, TNFAIP3, PIK3R2, IL2RG, ARHGEF37, TET2, CHP2, BPHL, RUFY1, C1orf210, SOX17, CAPRIN1, TNIK, SLC16A7, DISP2, NT5C2, SPINDOC, POU2F1, RGL3, PITRM1,
SNX12, FUS, TMEM139, GLE1, ZKSCAN8, LIMD2, XAB2, MAP4K4, PKD2, INKA1, DENND1A, OR2H2, BCORL1, COLEC10, BCL9L, BTBD2, RGL2, CEND1, FMO1, GLB1, HADH, SGSM2, KLRK1, BMAL1, TAP1,
MAPT, TAMM41, HAL, APMAP, RBMS1, SNED1, ENPP1, KANK2, ARHGAP19, NTRK2, CBS, IQCE, RNF141, ACP1, TEAD1, MAP3K5, LYPD1, ABCD2, FGD5, ESRRG, TMEM8B, SULF2, RIGI, CROT, CFAP36,
DAB2IP, PDE4D, GPX7, CNPY1, ABHD16A, PDE7B, SH3BP1, PRRT1, THOC2, FIGNL2, COX7C, FMO4, ARSK, ZFP36, ZMYM3, GREB1L, MANEA, RAB11FIP1, CCND1, HGD, TYMP, LMO2, ZNF579, SLC4A9, BANF1,
SLC16A11, RAD52, GBA2, DHX58, PHF24, NFIA, RAD23A, CD37, PSMG4, STXBP2, HMGCL, BTD, TCEAL8, UCK1, FUT8, STX17, PDLIM5, BCLAF1, CENPA, MFSD12, DCTN6, KIF20B, ELOVL2, HBEGF, CLCN6,
KLHL13, FMNL2, STAG3, HNF4G, FGFR4, UBE2Q1, WFDC1, MEIS3, NTHL1, KIF26A, LLGL2, ABCC3, SLC25A36, TM6SF2, ZBTB37, ITGA6, RPA3, SHANK2, ETFRF1, ADGRL1, NPC2, CIRBP, CNPY2, DNM1L, SIGIRR,
NCOA7, CD47, SGIP1, DPP4, MS4A2, NCK2, SETBP1, POLM, P2RY4, MAGIX, TAFA2, CA8, SNRNP200, STAMBPL1, RGS12, HNRNPUL1, IAH1, SLC12A9, KLHDC1, PARVG, NQO2, CDCP1, SH3TC1, TRIM35, CEP192,
GGCT, CTPS2, PATJ, ALS2CL, NR2F6, KCTD11, GTF2A1, ETS1, TERF2, KCNK9, DHX35, CCDC9B, IGSF10, CRYL1, CNDP1, TENT5A, PTGFR, PLTP, EHD3, DGLUCY, RBM7, ADAM12, BAALC, APP, CELSR2,
NDFIP1, CKAP5, CTC1, SERPINC1, ABCA2, FLT1, HORMAD2, LTV1, SNAPC1, NCSTN, KDM6A, ISCA2, C17orf78, ZBTB2, ITM2B, LRRC15, PNKP, COL14A1, IKBIP, LRPAP1, VSIG10L, DLST, MORC4, GPR12, RASA2,
ANGPTL6, PDZK1, GIT1, ZNF467, HNRNPH3, KCNK3, ANAPC4, NOL7, POLG, LOXL4, ARGLU1, R3HDM2, UNC93B1, ARHGEF1, APOA2, TCN2, ELK3, DSPP, KLHDC8A, SLC16A5, ABCD4, COX7B, SH3PXD2A, NCKAP5, TAPBP,
RCN1, PET100, DCAF4, PBX1, POSTN, PARP6, NAV2, SLC38A6, PLEKHO2, PRR12, ATP2A1, ANKH, PDE4B, ACOT13, PEMT, BLOC1S5, PGRMC1, AVPR1A, RSAD2, FMO3, HLA-DQA1, RNF130, AASDH, FAM110C, KDM8,
SREBF2, EBPL, HLA-DOA, SULT1A1, MERTK, DDT, ETNK2, PDE6C, TRIR, TCF7, ACY3, APOLD1, CHKA, LECT2, DENND3, EXOC7, SAMHD1, SYT2, CDAN1, C1orf21, TBC1D19, DSE, DCTN4, PCNX1, TTC5,
IRAG2, PTPN9, MEST, ECM1, PLAAT3, VSIG4, FHOD1, PIGK, FUT1, DOCK7, LIPA, SLC4A4, GUCY1A1, SOX7, PLPPR1, NECAP2, UCKL1, CYP39A1, RMDN2, NLRC3, WDR1, PWWP3A, ARHGEF17, CYBA, TFCP2L1,
MISP, MCC, CDO1, LONRF3, VTCN1, CRYBG1, ADRA2B, DRC4, ANKRD53, NCBP2AS2, LRTM1, VANGL2, CTCF, DTX1, ASAP2, ITGA5, ACSL5, CWF19L1, CERS4, ASB10, SESTD1, SOX5, PRKCI, SLC16A2, JAZF1,
TFCP2, OPHN1, ISM2, SMPDL3A, MAP3K21, BMPER, GSTT1, ESR1, CCM2L, CARD10, VDR, PKN1, ADAMTS13, NET1, MCCC2, HMGN2, ENG, DFFA, TOP1MT, STN1, AHSG, CNTNAP1, ZMYM4, TBC1D22B, NAGK,
RNF13, VKORC1, SP100, FCGRT, DLX4, PXDN, CSF1R, ZNF804B, HPGD, DDRGK1, HOXC9, DHTKD1, BCHE, SIPA1, CD99L2, EML2, GPX1, POP1, HP1BP3, SRL, PGRMC2, IGFBP2, ANKUB1, SLAIN2, MPC2,
PTPDC1, LRATD1, ACTG1, NTN1, FAM13A, HNRNPD, SLC35A1, ISG15, RRP1, IMPG2, LYRM7, GRIK3, TXNL4B, CD80, TUBB2A, LOC124904660, SAMD9L, KRABD3, LIPC, GGH, SOCS5, CELSR1, AFMID

Decreased expression (51):
ABCG2, FAABTP, TMEM52, SLC41A2, GJB2, C5, SLC25A17, SERPINE2, UTRN, TMEM176A, HPX, MEGF10, TFF3, CLDN10, PSMA4, PTCRA, ATG16L2, TSPO2, CLHC1, LDHD, CLU, GRINA, ATOX1, SLC3A1, LDAH,
C19orf33, TES, CYP2U1, NUDT14, IL1R1, EEF1G, SSR4, HP, GFRA3, STAT3, ABCB1, TMC5, FH, SPINT2, FGFR1, TMEM176B, TWF1, TMEM255B, CHRM3, GRID2, ERO1B, ORM1, COL6A2, CCDC25, SLC13A5,
TEX51

Gene list: GSE160373_8_v_2_pparg_mouse
gavaged 0.5% cmc 90 days [wt strain c57bl/6 liver sex male wild type agent 0.5percent vs gavaged 0.5% cmc 28 days [ko strain c57bl/6 liver sex male macrophage specific pparg knockout agent 0.5percent (RummaGEO, )
Study: GSE160373
Link: https://rummageo.com/term-search?q=GSE160373
